Organism: Homo sapiens
Source: Enrichr library LINCS L1000 Chem Pert
Set type: genes differentially expressed after treatment with a drug or compound
Resource: https://clue.io/

Up-regulated or higher (82):
CSTB, KRT19, PROS1, SLC7A11, INSIG1, EBP, PXDN, FASN, MSMB, ACTG2, MACIR, BASP1, GPNMB, ANXA3, IGL, SQLE, FADS1, GMPR, MME, HMGCR, MVP, S100A12, AMDHD2, MLPH, EZR,
GLRX, IFI27, CD46, OPTN, SCD, DCN, ALDOC, CXCL8, FXYD3, DHCR24, FDFT1, FDPS, HSPB8, LPIN1, LCN2, SC5D, XIST, GSPT2, GM2A, RHOQ, SORL1, FEZ1, CD55, TFAP2B, QPCT,
RAB11FIP1, STAT1, CEMIP, INHBA, IDH1, CYP51A1, MSMO1, IDI1, LSS, ACAT2, CXCL2, CELF2, CYP4B1, SYNE2, KLK11, GCNT3, SQSTM1, CXCL5, LDLR, ENO2, ADO, DHCR7, SLC12A2, CTTN, SCGB1A1,
DKK3, HMGCS1, GPX2, LINC00342, HACD1, TSPAN8, BHLHE40

Down-regulated or lower (43):
ANPEP, BIRC5, CD320, CD93, CLEC11A, CPE, CPM, CSE1L, CXCL14, ENPP2, FGFR3, FKBP5, H4C3, HAT1, HEY1, HLTF, HMGB2, IDO1, IGFBP5, KLF9, LAMB1, LIMCH1, LPL, MAOA, MAP4K4,
MGP, MS4A4A, MSX1, NID1, PLAT, POSTN, RAD21, RGS5, SDC2, SELENOP, SFRP1, SLC26A2, SLIT2, SPARCL1, THBD, TOP2A, TOR1A, WWTR1

Gene set: LJP005 MCF10A 24H-PHA-665752-10
